Organism: Homo sapiens
Source: Harmonizome dataset CM4AI KOLF21J CRISPRi Gene Perturbation Atlas
Set type: gene perturbation
Association: gene-gene perturbation associations by differential expression of gene A following perturbation of gene B
Measurement: gene expression by RNA-seq

Increased expression (279):
PSMC3IP, SLC5A4, ANKLE1, MAFK, INPP5K, GALNT4, RELA, CGREF1, SLC9B1, NPY1R, KIF9, PLEKHD1, CD2BP2, CPNE2, HSD17B3, CPAMD8, HACL2, AP1G2, NPTX2, TMEM92, OMG, SLC66A3, NEXMIF, THRB, P4HTM,
DNAAF11, C3orf62, SHCBP1, FYN, SIAH2, SPATA6L, CRLF3, NANOS3, ZFYVE1, ANGPT4, TNNI1, KBTBD12, AHNAK, DDIT4L, MVK, CHRNE, GLS2, RP1L1, ATG2A, ZBTB2, ADAM32, TIPARP, AKR1C3, GJA5, C11orf52,
RFPL2, RASA4B, PARM1, SH3RF3, LCN10, FTCD, KCNE5, CCDC33, SUSD5, SOWAHB, KIF24, NUDT17, FST, FBXO6, CORO1C, SERPINE3, HYAL4, ERVK3-1, PPP1R1C, LIN37, COLGALT2, NME1, ACCS, CCDC142, UCP3,
TNFSF13, PAPPA2, SIRT2, TUFT1, DRC3, TRPC5, RHCG, JADE2, FMO4, ASPNAT, IQUB, NOMO2, CYP2C8, ZSCAN31, GC, RHBDL1, CLDN6, FZR1, NFIX, DNAAF4, H4C12, H4C14, H2BC13, PJVK, H4C2,
METTL27, FHIP2B, SKIC2, ABITRAM, RTL6, NAA80, SEPTIN4, ZNF446, SLC22A1, ING4, TMCO6, GLYCTK, CD44, PRRG3, TNFRSF19, TFPT, GGT7, SVEP1, PRB2, LRFN1, PCDHA7, ZNF575, ZNF777, CYP11A1, GPSM1,
RNF185, BEST1, GPR82, GPR139, ITPRIP, GLI1, ATP2B2, SPDYE16, CCDC121, ESR2, IAPP, KRTDAP, MMP23B, CLP1, COL21A1, DLL1, PXMP2, ESYT3, ANKRD65, NODAL, TAS2R50, ZNF540, TLL2, POU6F1, CBX7,
TMEM130, GPR18, UBAP1L, HDAC11, STK11IP, AS3MT, FBXO33, NPIPB15, BAIAP3, TFAP2C, ARHGAP29, OGFRL1, SRRM5, SOWAHD, RBMXL1, SLFNL1, RASGRP4, MAPK4, SEC14L3, CLEC4A, PLCD1, GPHA2, PHACTR3, RIBC1, H6PD,
GFY, SPATA17, SPIN2A, SAMSN1, C10orf105, PLA2G3, STRA6, PLD2, RRP1, SNCG, SFRP5, NTF4, KLK3, CHRNA3, MOB3C, GADD45B, MAOB, ARL13A, PIDD1, RBM22, ATF6B, LPAR1, LMTK3, ALG14, SNX15,
ZBBX, ZNF774, ZFP37, SCTR, ZNF404, RARRES1, DNAH9, NATD1, PPP1R3E, ASAH2B, DCST1, PDE8B, ADAMTS13, NPTX1, TMC4, ATP1A3, HIRIP3, RTEL1, DGKQ, VENTX, TWIST2, METTL18, ZNF485, GALE, GEMIN4,
MAN2B1, KCTD11, CLPSL2, RHBDF1, RADIL, GHR, PAQR7, POU3F2, DGAT2, PAOX, FRMPD1, GABRG1, ALG1, CBLB, SLC1A4, CRIP2, CLMN, TRIM9, IMPDH1, TMEM253, PRSS23, CLK3, RELL2, CALM2, TPCN2,
CEP15, RP9, SNX32, PROCR, PRIMA1, CHD1L, TMEM238, TEKTIP1, NKTR, ZNF205, PPP2R3B, LETMD1, HECTD4, RECQL, DMKN, ZDHHC5, MLEC, TRRAP, CCNH, MTCH1, PLAAT3, C12orf75, CHN1, ARFGAP3, CCDC150,
NHLRC2, SLC35D2, ZBTB20, KLHL42

Decreased expression (188):
KLHL2, PRPS2, IKZF2, GBE1, EXD3, FBXL6, PML, LPAR3, MAP9, ORC1, SMOC2, MRNIP, EEF2K, MRPS30, AMPD2, MED7, PNMA1, ALDH2, SEC31B, NCKIPSD, PTPN6, THAP9, GABRG3, ZNF571, STARD8,
NTNG1, ZDHHC2, PYROXD1, DHRS3, TMEM106A, KIAA0319, SHPRH, FRRS1, NOC4L, CA2, PMEL, SLC35B3, TEP1, CHDH, INSIG2, ARSB, CYLD, UPP1, EMC3, CWF19L1, XYLB, MPPE1, TPM3, VSIG10L, DMRTA1,
ABCB6, NLGN1, ARRDC3, SLC68A1, ZFHX3, ZNF177, MARK4, EAF2, CPLX2, TMEM268, UBXN6, INTS6L, NKAIN2, CCDC71, SCHIP1, ZNF300, GDAP2, DECR2, REXO5, KHNYN, RAD51C, MCTP1, DMGDH, GOLT1A, LYSMD4,
FLYWCH2, SEPTIN5, ADCK1, ZUP1, PHF1, CCNQ, COG7, CDK11A, MAN2A2, DUS3L, UPK3BL1, KYAT1, ADAMTS20, PON2, IMMP2L, TOP3B, ANXA3, KLHL36, CRIPT, RBM10, CCDC40, NUP210, THUMPD3, SLC38A4, SPAG7,
BOD1L1, ADAMTS2, CCAR2, NOCT, SLC25A32, RYK, CXCL12, CDH20, OSGEP, TEDC2, MAPK6, JOSD1, CCDC125, PURG, NEK3, P3H4, KIF5A, SAMD13, JDP2, WDR74, RBM48, NFS1, RACGAP1, ZNF586, LRRC4C,
RPL37, RNF130, JAM3, EDA, GPX3, AK7, MTNAP1, BMAL1, MISO1, LACTB, DVL1, MAN1C1, CSGALNACT2, PLEKHA3, B3GAT1, TMEM151B, LMO3, HOMEZ, SETD9, OGN, NPW, SCAF1, HINFP, ZNF878, GPAA1,
FLCN, BIN3, NRDE2, PCSK2, SORCS2, SYNPO, CAMKV, ARHGEF40, FANCD2OS, FMNL1, PGBD1, SPSB4, POLR3C, DPYSL5, PTCH1, PLIN2, BCL9, CTNNBL1, MYSM1, HLCS, RRAGA, MTMR6, ZNF594, KIF3A, DHPS,
PPP2CA, DZIP1L, DYSF, MVB12A, PLCE1, CDC25B, TSGA10, SLC9A6, RSRC1, AP3B1, ORAI1, TMEM164, RTF2

Set: CHMP6
charged multivesicular body protein 6. This gene encodes a member of the chromatin-modifying protein/charged multivesicular body protein family. Proteins in this family are part of the ESCRT-III (endosomal sorting complex required for transport III) which degrades surface receptors, and in biosynthesis of endosomes. [provided by RefSeq, Mar 2012] (NCBI Entrez Gene Database, 79643)
